Organism: Homo sapiens
Source: Harmonizome dataset LINCS L1000 CMAP Signatures of Differentially Expressed Genes for Small Molecules
Set type: small molecule perturbation
Association: gene-small molecule associations by differential expression of gene following small molecule perturbation
Measurement: gene expression by L1000 assay

Increased expression (149):
TPP1, IRF7, ITPR1, SERPINB9, CEMIP, NID2, CERS6, TSPAN31, RHOB, HLA-A, PLA2G15, HSPA1A, DCN, TXNIP, HEBP1, HLA-C, SNN, S100A9, CD9, MOSPD1, NHERF1, SELL, CHST15, CD55, TUBB2A,
C1QB, WFS1, COLEC12, 1060P11.3, WIPI1, MARCHF2, MAPKAPK3, SERPINI1, HECA, NPC1, PEG10, ZBTB18, RGS2, TM7SF2, SKAP2, IQGAP2, PRDM2, CASP7, PPP3CA, IFT20, PXDN, NEAT1, CCL20, SPTSSA, MS4A4A,
ZNF589, WDTC1, ARL6IP5, MAOB, PEG3, AAMDC, EFNB2, GSDMB, ICAM1, DAPK1, LAPTM5, FOXO4, DYRK3, NOSIP, FOXN3, DUSP14, TBC1D4, NGRN, VAMP1, RIMS3, DCXR, CD99, CITED2, CCNG2, ARHGAP29,
SLC46A3, ATP6V1D, SAT1, DRC9, PSPH, CDKN1C, SCPEP1, GRN, PBXIP1, SRPX, BNIP3L, LAMP2, MNDA, GAS1, CALM1, ITM2A, FN1, SLC15A2, NXN, EPAS1, ZNF451, RAD9A, TIMP3, ALDOC, ANOS1,
OPN3, HLA-DQA1, HLA-B, TPST2, GLS, THBS2, TTC39A, S100A8, FUCA1, MLF1, TSPAN13, MCOLN1, SLC1A1, DEPP1, STAR, NEU1, TFPI, CYFIP2, CD69, MBNL2, LIMA1, PRKAR2B, CORO1A, TBPL1, FDFT1,
SLC25A14, BZW2, MAPT, RRAGC, MAN1A1, SARAF, GPX3, CTSA, PRUNE2, TSPAN7, CD36, RETSAT, PTPN1, GSTA4, AZGP1, BSG, NFIL3, CYB5R1, REEP1, SOX11, SORT1, TMSB15A, ELOVL5, FAM117A

Decreased expression (100):
- AKR1C1 (aldo-keto reductase family 1 member C1)
- ALCAM (activated leukocyte cell adhesion molecule)
- ALDH1A3 (aldehyde dehydrogenase 1 family member A3)
- ALDH3A1 (aldehyde dehydrogenase 3 family member A1)
- ANP32B (acidic nuclear phosphoprotein 32 family member B)
- ATP13A3 (ATPase 13A3)
- BEX1 (brain expressed X-linked 1)
- BHMT (betaine--homocysteine S-methyltransferase)
- CA12 (carbonic anhydrase 12)
- CAPN2 (calpain 2)
- CCL2 (C-C motif chemokine ligand 2)
- CCNA2 (cyclin A2)
- CCND1 (cyclin D1)
- CKAP4 (cytoskeleton associated protein 4)
- COL4A5 (collagen type IV alpha 5 chain)
- COL4A6 (collagen type IV alpha 6 chain)
- CXCL11 (C-X-C motif chemokine ligand 11)
- CXCL14 (C-X-C motif chemokine ligand 14)
- CYP1B1 (cytochrome P450 family 1 subfamily B member 1)
- CYP24A1 (cytochrome P450 family 24 subfamily A member 1)
- DDX21 (DExD-box helicase 21)
- DDX39A (DExD-box helicase 39A)
- DIO2 (iodothyronine deiodinase 2)
- DKK1 (dickkopf Wnt signaling pathway inhibitor 1)
- DRAM1 (DNA damage regulated autophagy modulator 1)
- EDN1 (endothelin 1)
- EMP3 (epithelial membrane protein 3 (MAM blood group))
- EPN2 (epsin 2)
- EREG (epiregulin)
- ESR1 (estrogen receptor 1)
- FBXL12 (F-box and leucine rich repeat protein 12)
- FOSL1 (FOS like 1, AP-1 transcription factor subunit)
- GABPB1 (GA binding protein transcription factor subunit beta 1)
- GALNT12 (polypeptide N-acetylgalactosaminyltransferase 12)
- GLI2 (GLI family zinc finger 2)
- GPR171 (G protein-coupled receptor 171)
- GPX2 (glutathione peroxidase 2)
- GRWD1 (glutamate rich WD repeat containing 1)
- GSTO1 (glutathione S-transferase omega 1)
- HDGF (heparin binding growth factor)
- HDGFL3 (HDGF like 3)
- HNRNPA3 (heterogeneous nuclear ribonucleoprotein A3)
- HOXA10 (homeobox A10)
- ID1 (inhibitor of DNA binding 1)
- IGHMBP2 (immunoglobulin mu DNA binding protein 2)
- IL7R (interleukin 7 receptor)
- IRS1 (insulin receptor substrate 1)
- JADE2 (jade family PHD finger 2)
- KCNJ15 (potassium inwardly rectifying channel subfamily J member 15)
- KEAP1 (kelch like ECH associated protein 1)
- MAGEA12 (MAGE family member A12)
- MAGEA3 (MAGE family member A3)
- MAGEA6 (MAGE family member A6)
- MAPK6 (mitogen-activated protein kinase 6)
- MECOM (MDS1 and EVI1 complex locus)
- MET (MET proto-oncogene, receptor tyrosine kinase)
- MGLL (monoglyceride lipase)
- MLLT11 (MLLT11 transcription factor 7 cofactor)
- MME (membrane metalloendopeptidase)
- MMP7 (matrix metallopeptidase 7)
- MRPL15 (mitochondrial ribosomal protein L15)
- MYOF (myoferlin)
- N4BP2L2 (NEDD4 binding protein 2 like 2)
- NBN (nibrin)
- NFE2L2 (NFE2 like bZIP transcription factor 2)
- NRIP1 (nuclear receptor interacting protein 1)
- NSMAF (neutral sphingomyelinase activation associated factor)
- PARP2 (poly(ADP-ribose) polymerase 2)
- PIK3R1 (phosphoinositide-3-kinase regulatory subunit 1)
- PIR (pirin)
- PLK1 (polo like kinase 1)
- PLS1 (plastin 1)
- POLE2 (DNA polymerase epsilon 2, accessory subunit)
- PSCA (prostate stem cell antigen)
- PTPN12 (protein tyrosine phosphatase non-receptor type 12)
- PTPRZ1 (protein tyrosine phosphatase receptor type Z1)
- PWP1 (PWP1 homolog, endonuclein)
- RPIA (ribose 5-phosphate isomerase A)
- RRS1 (regulator of ribosome synthesis 1)
- RTP4 (receptor transporter protein 4)
- S100P (S100 calcium binding protein P)
- SALL1 (spalt like transcription factor 1)
- SFRP1 (secreted frizzled related protein 1)
- SLC25A15 (solute carrier family 25 member 15)
- SLC39A8 (solute carrier family 39 member 8)
- SLCO1B3 (solute carrier organic anion transporter family member 1B3)
- SMAD3 (SMAD family member 3)
- SORBS3 (sorbin and SH3 domain containing 3)
- SORD (sorbitol dehydrogenase)
- SPRY2 (sprouty RTK signaling antagonist 2)
- SUV39H1 (SUV39H1 histone lysine methyltransferase)
- TCERG1 (transcription elongation regulator 1)
- TFF1 (trefoil factor 1)
- TIMELESS (timeless circadian regulator)
- TLCD3A (TLC domain containing 3A)
- TSKU (tsukushi, small leucine rich proteoglycan)
- TUSC3 (tumor suppressor candidate 3)
- UBE2E3 (ubiquitin conjugating enzyme E2 E3)
- UPK1B (uroplakin 1B)
- WNT5A (Wnt family member 5A)

Gene set: BRD-K33720394_(S)-1,1-dimethyl-2,3,4,9-tetrahydro-1H-pyrido[3,4-b]indole-3-carboxylic acid JAS07_00S_A549_6.0_h_10.0_um
